# Phenytoin (sodium)_MIA PaCa-2

Organism: Homo sapiens
Source: Harmonizome dataset Tahoe Therapeutics Tahoe 100M Perturbation Atlas
Set type: drug perturbation
Association: gene-drug perturbation associations by differential expression of gene following drug perturbation
Measurement: gene expression by RNA-seq

Phenytoin (sodium) perturbation in MIA PaCa-2 cell line (Tahoe Therapeutics)

Increased expression (100):
LOC112694756 EEF2 GBE1 TMSB4X GPRC5A CENPF EIF4H HSPA8 GNPDA1 YEATS2 HSP90AB1 FTH1 PRELID2 KCNMA1 POTEF RPS12 EEF1A1 DYNC1H1 RPL37A RPL3 PLEC YBX1 PRRC2A RPL35A MYH9
AGAP1 EZR SRRM2 RPL37 RPS3 SLC25A6 ACTG1 HSP90AA1 RPL36 LOXL2 RACK1 RPS19 ESYT2 OGT TNFRSF6B RPL27 RPL11 SLCO4A1 FLNB PODXL RPL13A RPS4X NDRG1 ENO1 DOCK11
TNS3 RPL26 NAV2 UACA CAMTA1 DNAJC5 ANKRD11 ARRDC3 YWHAQ PTPRJ LRRFIP1 PFKP ERO1A RNF213 CABIN1 XPO6 SET RPL17-C18orf32 SLK TUBB MBNL2 ERRFI1 ENO2 CEP250 EFNA5
HOOK2 SERPINE1 HLA-C HNRNPA1 DENND1A DST HNRNPA2B1 ZMIZ1 RPL23 RPS17 SF3B1 RPL12 KDM4B MIDEAS ITPR3 PPFIA4 HIVEP3 BNIP3L SMG1 TPM3 ANKRD36 ANXA2 NCOR2 PIAS2 HERPUD1

Decreased expression (100):
- GAPDH (glyceraldehyde-3-phosphate dehydrogenase)
- SMURF2 (SMAD specific E3 ubiquitin protein ligase 2)
- HSPA5 (heat shock protein family A (Hsp70) member 5)
- VIM (vimentin)
- PTMA (prothymosin alpha)
- TP63 (tumor protein p63)
- TXNRD1 (thioredoxin reductase 1)
- TM4SF1 (transmembrane 4 L six family member 1)
- HSP90B1 (heat shock protein 90 beta family member 1)
- TFPI (tissue factor pathway inhibitor)
- JMJD1C (jumonji domain containing 1C)
- SLC4A7 (solute carrier family 4 member 7)
- ARHGAP5 (Rho GTPase activating protein 5)
- GCLM (glutamate-cysteine ligase modifier subunit)
- USP34 (ubiquitin specific peptidase 34)
- ZBTB38 (zinc finger and BTB domain containing 38)
- RIGI (RNA sensor RIG-I)
- UBC (ubiquitin C)
- TMEM41B (transmembrane protein 41B)
- VMP1 (vacuole membrane protein 1)
- JUN (Jun proto-oncogene, AP-1 transcription factor subunit)
- PSD3 (pleckstrin and Sec7 domain containing 3)
- CANX (calnexin)
- SRGAP1 (SLIT-ROBO Rho GTPase activating protein 1)
- MT2A (metallothionein 2A)
- SEMA3A (semaphorin 3A)
- BIRC3 (baculoviral IAP repeat containing 3)
- EREG (epiregulin)
- SP100 (SP100 nuclear body protein)
- FBXO11 (F-box protein 11)
- EGR1 (early growth response 1)
- ZFP36L1 (ZFP36 like 1 zinc finger CCCH-type)
- MT1X (metallothionein 1X)
- ANKRD28 (ankyrin repeat domain 28)
- ASAP1 (ArfGAP with SH3 domain, ankyrin repeat and PH domain 1)
- EMP1 (epithelial membrane protein 1)
- STAT1 (signal transducer and activator of transcription 1)
- PHLDA1 (pleckstrin homology like domain family A member 1)
- PTPN12 (protein tyrosine phosphatase non-receptor type 12)
- DLG1 (discs large MAGUK scaffold protein 1)
- EIF4G3 (eukaryotic translation initiation factor 4 gamma 3)
- ERBIN (erbb2 interacting protein)
- BPTF (bromodomain PHD finger transcription factor)
- BRAF (B-Raf proto-oncogene, serine/threonine kinase)
- NCEH1 (neutral cholesterol ester hydrolase 1)
- RPS6KA3 (ribosomal protein S6 kinase A3)
- DDX60L (DExD/H-box 60 like)
- IGF2BP3 (insulin like growth factor 2 mRNA binding protein 3)
- CD44 (CD44 molecule (IN blood group))
- MAP1LC3B (microtubule associated protein 1 light chain 3 beta)
- RUNX1 (RUNX family transcription factor 1)
- NPAS2 (neuronal PAS domain protein 2)
- ZFAND3 (zinc finger AN1-type containing 3)
- TOP1 (DNA topoisomerase I)
- WWTR1 (WW domain containing transcription regulator 1)
- RASSF8 (Ras association domain family member 8)
- WARS1 (tryptophanyl-tRNA synthetase 1)
- RAB27B (RAB27B, member RAS oncogene family)
- ZEB1 (zinc finger E-box binding homeobox 1)
- CDK13 (cyclin dependent kinase 13)
- PHLDB2 (pleckstrin homology like domain family B member 2)
- EIF4A1 (eukaryotic translation initiation factor 4A1)
- CXCL8 (C-X-C motif chemokine ligand 8)
- YBX3 (Y-box binding protein 3)
- IFIH1 (interferon induced with helicase C domain 1)
- SLC38A2 (solute carrier family 38 member 2)
- USP12 (ubiquitin specific peptidase 12)
- FUS (FUS DNA/RNA binding protein)
- NFE2L2 (NFE2 like bZIP transcription factor 2)
- ARID4B (AT-rich interaction domain 4B)
- IFIT2 (interferon induced protein with tetratricopeptide repeats 2)
- KPNA4 (karyopherin subunit alpha 4)
- CLIP1 (CAP-Gly domain containing linker protein 1)
- KHDRBS1 (KH RNA binding domain containing, signal transduction associated 1)
- SPRED2 (sprouty related EVH1 domain containing 2)
- ZNF217 (zinc finger protein 217)
- BRWD1 (bromodomain and WD repeat domain containing 1)
- ITGB1 (integrin subunit beta 1)
- S100A10 (S100 calcium binding protein A10)
- GSK3B (glycogen synthase kinase 3 beta)
- SERPINB9 (serpin family B member 9)
- PMP22 (peripheral myelin protein 22)
- ACTR2 (actin related protein 2)
- SETX (senataxin)
- NF1 (neurofibromin 1)
- LMAN1 (lectin, mannose binding 1)
- STAU1 (staufen double-stranded RNA binding protein 1)
- PLSCR1 (phospholipid scramblase 1)
- SGMS2 (sphingomyelin synthase 2)
- SCD (stearoyl-CoA desaturase)
- WASF2 (WASP family member 2)
- BMERB1 (bMERB domain containing 1)
- OSMR (oncostatin M receptor)
- ARIH1 (ariadne RBR E3 ubiquitin protein ligase 1)
- PARP14 (poly(ADP-ribose) polymerase family member 14)
- BZW1 (basic leucine zipper and W2 domains 1)
- AP3B1 (adaptor related protein complex 3 subunit beta 1)
- SENP6 (SUMO specific peptidase 6)
- RAPGEF6 (Rap guanine nucleotide exchange factor 6)
- RBBP6 (RB binding protein 6, ubiquitin ligase)
